Organism: Homo sapiens
Source: Harmonizome dataset NIBR DRUG-seq U2OS MoA Box Gene Expression Profiles
Set type: drug perturbation
Association: gene-drug perturbation associations by differential expression of gene following drug perturbation
Measurement: gene expression by RNA-seq

Increased expression (9):
SCD ATP5MF RPS15 FAU TMEM258 RPS9 ROMO1 SNRPD2 PSMB3

Decreased expression (9):
ZKSCAN1, TXNDC11, KLF13, C4orf46, ZNHIT6, TM2D3, RNPS1, COASY, CLPX

Gene list: BB-32-IZ10_0.1uM
Dose=0.1uM (Novartis)
